# Itpkb Deficient Versus Lt-Hsc GSE56613 1

Organism: Mus musculus
Source: Enrichr library RNAseq Automatic GEO Signatures Mouse
Set type: genes differentially expressed between conditions of a GEO RNA-seq study

Up-regulated or higher (250):
Ezh2, Tent5a, Plac8, Mastl, Csf2rb, Slc25a5, Fbn1, Taf4b, Slc43a3, Spn, Mapkapk2, Mfsd2b, Mcm5, Lilrb4b, Emilin2, Il1r1, Clnk, Slc7a5, Arhgap11a, Hnrnpab, Psmg3, Slc35d3, Eif6, Serping1, Sema6b,
Alg5, Tbcd, F2rl2, Mthfd2, Mt1, Ctla2a, Irag1, Mcm7, Saxo6, Ccdc134, Pim2, Thy1, Ccnj, Ccnb1, Mrpl16, Kpna2rt, Ddost, Shmt2, Serpine2, Hnrnpd, Nr4a1, Fam117a, H2bc9, Iars2, Il18rap,
Nsf, Pdgfrb, Gm7334, Ehd3, Cc2d2b, Btnl9, Tgfbi, Fen1, Ankrd28, Bcap29, Il1b, Tk1, Adgrg3, Csf2rb2, Lag3, Ffar2, Pemt, Iigp1, Rap1b, Cdk6, Pkd1l3, Prim1, Cenpa, Tap1, H2-Ob,
H4c3, Hivep2, Ssr2, Cks2, Csgalnact2, Cad, Lgals1, Plcg2, Nup210, Psat1, Hectd1, Ticrr, Nat10, Pde5a, St6galnac4, P2ry1, Slc44a2, Ddx39a, Pbk, Ndufa9, Tespa1, Sdad1, Selp, Arid5a, Rhag,
Timm50, Gm13835, Gp1ba, Csrp3, Tgtp2, Sla, Chd1l, Bmp2k, Tuba8, Pspc1, Pole, Nomo1, Stat1, Apaf1, Entpd1, Tfrc, Itga2b, Serpinb1a, Srsf5, Snrpd1, Il10ra, Uchl5, Rbm3, Tpm4, Nup37,
Ndrg1, Sell, Runx3, Sparc, Pdcd1lg2, I830077J02Rik, Ska3, Ssr4, Kcnj5, Mios, Litaf, Itgb3, Prelid3b, E2f8, Pik3cb, Anapc15, Anp32e, Brcc3, Cnr2, Edem1, Psmb8, Sh2d5, Slc20a1, Fcer1a, Rad18,
Asb16, Atp2a2, Pde10a, Ifnar2, Adgrl1, Clca3a1, Omp, Mmp14, H2az1, H2-Ab1, Cd53, P2rx7, H4c11, Ache, Cenpk, Asns, Gdf3, Slc24a3, Plk4, Bltp3b, Tmem215, Gm8203, H2-Eb1, H2-Q7, Haspin,
H1f1, Pcyt1b, Espl1, Irf1, Ldha, Hmbs, Gtf2h4, Vldlr, Scn11a, Slc1a5, Robo3, GM20390, Gnb4, Rgs10, Tfdp1, Tnfrsf14, Atp1b3, Nhp2, Spns3, Uxt, Tmsb4x, Cmah, B4galnt1, Samd14, Galnt1,
Ndufv1, Endod1, Cpsf2, Slc1a4, Dnah12, Epor, Anxa11, Ankrd23, Cdca5, Psmb9, Ddx3x, Dlk1, Serpina3f, Serpina3g, Ncapd2, Aars1, Slc14a1, Sema4d, Gbp3, Micos10, Ran, Cd180, Rcvrn, Gvin3, Socs3,
Polr3h, Dhrs3, Slco3a1, Man2b1, Mat2a, Map3k6, Blm, Col18a1, Cep85, Cirbp, Khk, Pdss1, Igtp, H2-Aa, Dennd4a, Wfdc17, Per1, BC035044, Hnrnpf, Ubash3a, E2f7, B4galt1, Plek, Lat2, Tulp4

Down-regulated or lower (250):
Mfap2, Cyp2j6, Igdcc4, Tmie, Hacd4, Fmo5, Patj, Emcn, Prex2, Efna1, Slc7a2, Hdac9, Jam3, Fgf11, Eif4a2, Unc5a, Lst1, Lhcgr, Rhof, Rsrp1, Serpinf1, 2510009E07Rik, Selenom, Nbea, Sgsm1,
Hmga2, Tox, Rasip1, Chrnb1, Notch1, Fkbp1a, Nedd4, Map4k2, Ehd2, Bcorl1, Obscn, Tns2, Ptk2, Pgap4, Myl10, Art4, Tie1, Iffo2, Edar, Adam22, Cdip1, Hmox1, Ptpn21, Samd4b, Pcdh7,
Thra, Mmp16, Pygm, Fgd5, Epb41l4b, Gprasp1, Stard9, Nfatc2, Banp, Zfp334, Ppdpf, Plk2, Nrk, Jun, Marchf8, Mamdc2, Marcks, Mllt3, Msrb2, Bcl9l, Nwd1, Ebi3, Maged2, Syde1, Itsn1,
Bpifb5, Smpdl3a, Nrxn1, Gcnt2, Plxna4, Galm, Evi5, Pdzk1ip1, Rorc, Prdm16, Fhl1, Nfic, Vnn1, Nes, Shisa9, Hid1, Pdgfc, Lrrn4, Akr1c19, Gm11353, Epas1, Hlf, Coro2b, Zfp467, BC067074, Sdc4,
Trpc6, Mturn, Neo1, Tgm2, Maged1, Aplp2, Robo4, Alcam, Atn1, Spart, Mtcl2, Klf12, Pak1, Abcg3, Tmem44, Wfdc2, Nherf2, Cdkn1c, Scd1, Abcb1a, Acot11, Irf6, Sdc2, Grik5, Sox18,
Zfp395, Hspa12b, Runx1t1, Spaca6, Kazald1, Lix1l, Htra3, Rbfox2, Cish, Hoxb6, Itga9, Appl2, Mfhas1, Zhx3, Eepd1, Ndn, Ak4, Slc16a2, Scrn1, Mras, Eya2, Selenop, Mecom, Igf2, Net1,
Fzd4, Shroom3, Ca2, Skint3, Dsg2, Palld, Procr, Kank2, St8sia4, Lonrf2, Igf1, Rbm38, Coq8a, Chst2, Bcam, Dnajb1, Rin2, Mn1, Dlg2, Slc16a12, Arhgef3, Shisa8, Cnot12, Shroom2, Pgr,
Fcgrt, Cavin1, Rarb, Glis2, Gata3, Ssbp3, Igf2r, Smim24, Cdk18, Hspb8, Cyp26b1, Rora, Rnf208, Apob, Mpl, Helz2, Mfng, Syt3, Dbp, Sesn3, Tbkbp1, Gkn3, Ano7, Tinagl1, Epb41l5,
Fnta, Bex1, Hivep3, Eng, Bgn, Plxdc2, Plekhg1, Ttc8, Sorbs2, Cdh23, Mlph, Il21r, Rhbdf1, Zfp827, Slc16a9, Clcf1, Cpxm1, Cyp7b1, Csgalnact1, Plxna1, Gm2830, Slc25a23, Rbp1, Srgap3, Gsta4,
Pde1b, Aldoc, Creb5, Lurap1, Tpbgl, Gm28036, Cep170b, Vdr, Mpdz, Klhl8, Cbfa2t3, Camsap3, Grb10, Zfyve9, Gimap1, Prkag2, Gimap8, Mmrn1, Pcbd1, Fam110c, Thrb, Slc22a17, Magee1, Npr2

Study: GSE56613
